Gene set: CPC020 VCAP 6H-BRD-K04733502-10.0
Species: Homo sapiens
Database: Enrichr library LINCS L1000 Chem Pert
Set type: genes differentially expressed after treatment with a drug or compound
Resource: https://clue.io/

Up-regulated or higher (48):
- REG1CP (regenerating family member 1 gamma, pseudogene)
- FBRS (fibrosin)
- ADH5 (alcohol dehydrogenase 5 (class III), chi polypeptide)
- RETREG2 (reticulophagy regulator family member 2)
- GPR12 (G protein-coupled receptor 12)
- ETS2 (ETS proto-oncogene 2, transcription factor)
- CCHCR1 (coiled-coil alpha-helical rod protein 1)
- GAR1 (GAR1 ribonucleoprotein)
- ABL1 (ABL proto-oncogene 1, non-receptor tyrosine kinase)
- DAP (death associated protein)
- CLEC4A (C-type lectin domain family 4 member A)
- BATF (basic leucine zipper ATF-like transcription factor)
- CLPX (caseinolytic mitochondrial matrix peptidase chaperone subunit X)
- SPP1 (secreted phosphoprotein 1)
- DSG2 (desmoglein 2)
- DMPK (DM1 protein kinase)
- NOTCH1 (notch receptor 1)
- CHRDL1 (chordin like 1)
- CFAP45 (cilia and flagella associated protein 45)
- EP400 (E1A binding protein p400)
- CLCN7 (Cl-/H+ antiporter 7)
- FRZB (frizzled related protein)
- C6orf47 (chromosome 6 open reading frame 47)
- NAXD (NAD(P)HX dehydratase)
- DPT (dermatopontin)
- AAK1 (AP2 associated kinase 1)
- CHMP2B (charged multivesicular body protein 2B)
- CBFA2T2 (CBFA2/RUNX1 partner transcriptional co-repressor 2)
- AJAP1 (adherens junctions associated protein 1)
- OXA1L (OXA1L mitochondrial inner membrane insertase)
- CRISP1 (cysteine rich secretory protein 1)
- DLGAP1 (DLG associated protein 1)
- CLTA (clathrin light chain A)
- MSH6 (mutS homolog 6)
- CA12 (carbonic anhydrase 12)
- CYP51A1 (cytochrome P450 family 51 subfamily A member 1)
- CACYBP (calcyclin binding protein)
- ARHGAP28 (Rho GTPase activating protein 28)
- ATG3 (autophagy related 3)
- FUT9 (fucosyltransferase 9)
- STX1A (syntaxin 1A)
- CDK2 (cyclin dependent kinase 2)
- GNB5 (G protein subunit beta 5)
- GMNN (geminin DNA replication inhibitor)
- CIZ1 (CDKN1A interacting zinc finger protein 1)
- RBM15B (RNA binding motif protein 15B)
- MNAT1 (MNAT1 component of CDK activating kinase)
- GAPDH (glyceraldehyde-3-phosphate dehydrogenase)

Down-regulated or lower (11):
BTBD7 DDR1 EIF4E2 KDELR2 NRL PIK3R4 PPFIBP2 PPIA PRKG1 PRPF18 ULK2
